Organism: Homo sapiens
Source: Enrichr library Aging Perturbations from GEO
Set type: genes differentially expressed between older and younger samples
Resource: http://www.ncbi.nlm.nih.gov/geo/

Up-regulated or higher (221):
AARS1 ACOT4 ACTA2 ACTB ACTG1 ADSL AFAP1 AGPAT5 ALDOC AMD1 ANXA2P2 AP3M2 APOBEC3B ARHGEF35 ARL17A ARMC12 ASNS ATP13A1 ATP5MK ATP6AP2 BATF3 BOP1 BRD3OS C1orf162 CARD8
CBR3 CBX6 CCDC92 CCR4 CD53 CD81 CD96 CEMIP2 CERS5 CHRAC1 CHSY1 CLCN7 CLDND1 CLIC1 CRYZ CSGALNACT2 CTNNA1 CTPS1 CTSV CTXN1 CYB5R1 DAD1 DHRS1 DIMT1 DNLZ
DOCK9 DPYSL4 DUSP5 EBNA1BP2 EEF1A2 EGR2 EHD4 EIF2B5 EIF3CL EIF5B EPHA1 EPRS1 EZR FAAP100 FAM107B FAM89A FASLG FASN FASTKD5 FBXO32 FLOT1 FN3KRP GARS1 GFI1 GFOD1
GIMAP4 GLIPR1 GPATCH4 GPR15 GSTM3 H2AC18 H2AC19 H2AC20 HEATR1 HECTD3 HGS HSP90B1 IARS1 ID3 IER3 INPP4B INPP5E IQGAP2 IRF4 ITGA2 KIF20B KLF6 KLHL3 KTN1 LARS1
LDLR LGALS8 LRFN3 LRRC8C LRWD1 LY9 MACF1 MAPK13 MAT2A MDFIC MFHAS1 MICAL1 MIR155HG MIR21 MIR221 MLLT6 MPZL3 MTHFD1L NAT10 NDFIP2 NDST2 NELFE NINJ2 NIP7 NMRAL1
NOMO3 NUDT3 OPN1SW PCNX1 PEA15 PGAM1 PHLDA1 PIGQ PLXNA3 PNMA3 PNP POLD2 PPM1M PPP1R14B PPP1R16A PRDM8 PRDX1 PRDX4 PRNP PSAT1 PSD4 PSMC4 RACK1 RASAL3 RGPD2
RNF144A RPL13AP20 RPL18A RPLP2 RPS12 RPS16 RRP36 SAMM50 SDF2L1 SDHAP2 SF3A3 SGK1 SHFL SIRPG SLC25A22 SLC38A1 SLC3A2 SLC75A1 SLC7A1 SLC7A5 SNHG8 SNORA41 SNORA6 SNORA61 SNORA70
SNORD89 SNORD99 SPRED2 SPRYD3 SRF SRPRB SRRT STAT6 STX1A SUN1 SYNJ2 TAF6L TCEAL2 TIAM1 TIMM8A TINF2 TLE3 TMEM160 TMEM44 TNF TOMM34 TOMM40 TRAV20 TRIB1 TRIB2
TRIB3 TRMT1 TSPAN17 TSPAN31 TTF2 TUBA1B TUBA1C TXNRD1 VCP VIM VMP1 WARS1 WARS2 WDR1 WDR19 XPO5 YBX1 YWHAH ZBED2 ZDHHC16 ZNF674

Down-regulated or lower (379):
ABCA1, ACTN1, ADA, ADAM8, ADAP1, ADAP2, ADGRG5, ADM, ADORA2A, AGPAT4, AIF1, AKAP8L, AKR1C3, ALCAM, ALKBH7, ANKRD37, ANPEP, ANXA2P1, AQP9, ARB2A, ARHGAP15, ARHGEF18, ARID3A, ATOSA, ATP23,
AUTS2, AVPI1, BAMBI, BASP1, BCL2L1, BCL3, BIN1, BTK, BTN3A3, C2orf15, C5AR1, CA2, CBLN2, CBX4, CCDC167, CCDC59, CCL2, CCL20, CCL3, CCL3L3, CCNH, CCZ1B, CD14, CD27, CD300C,
CD36, CD3E, CD55, CD74, CD83, CD93, CDC7, CDH17, CEBPA, CEBPD, CERS6, CFD, CFP, CHIC2, CHST15, CITED2, CKS2, CLEC4A, CLEC5A, CLECL1, CLYBL, CNN3, COQ2, COX7B, COXFA4L3,
CPVL, CRIP1, CSF1R, CSF3R, CST3, CTSH, CTSZ, CX3CR1, CXCL1, CXCL8, CXCR3, CXXC5, CYBA, CYBB, CYP1B1, DAB2, DDX43, DGCR6L, DNAJA4, DNAJB1, DPEP2, DPYSL2, DUSP1, DUSP8, DYNLL1,
E2F1, E2F2, EDAR, EGR4, EPB41L3, ERF, ERGIC1, FAM117A, FARS2, FCER1A, FCER1G, FCGRT, FCN1, FGFBP2, FGR, FLJ43681, FLNA, FLT3LG, FOSB, FPR1, FRG1, FSCN1, FTH1, FUCA1, FURIN,
GADD45B, GAL3ST4, GAPT, GLIPR2, GNA15, GNG8, GOLGB1, GRN, GSE1, GTPBP4, GZMA, GZMB, GZMH, GZMK, HAVCR2, HBA1, HBA2, HBB, HCK, HERPUD2, HES4, HLA-A, HLA-DMB, HLA-DPA1, HLA-DRA,
HLA-DRB1, HLA-DRB3, HLA-DRB5, HLA-DRB6, HMOX1, HSD17B8, HSPA1A, HSPA1B, HSPA6, HSPH1, ID2, IFI30, IL13RA1, IL18R1, IL18RAP, IL1B, IL32, IL3RA, IL4I1, IRF8, ISG15, ITCH-IT1, ITGAE, ITGAX, ITPR1,
IVNS1ABP, JADE2, JARID2, JAZF1, JCHAIN, JUN, KCTD21, KLHL24, KLRB1, KRT72, KXD1, KYNU, LAG3, LAX1, LGALS1, LHFPL2, LHPP, LILRA2, LILRA3, LMO4, LOC644936, LOC728989, LPCAT1, LPP, LST1,
LTBR, LY6E, LYL1, LYN, LYZ, MAFB, MANBA, MAP3K5, MAP3K8, MARCKS, MAST3, MBOAT7, MCOLN2, MGST2, MPP1, MRPL1, MS4A7, MT2A, MTMR11, MYADM, MYLIP, MYO1F, MYOF, MYOM2, MZT2A,
NACA4P, NAPSB, NBDY, NIPSNAP1, NKG7, NMT2, NR1D2, NT5C3A, OLIG1, OLR1, PACS1, PAK1, PALLD, PBXIP1, PCF11, PCSK5, PDE3B, PECAM1, PHF21A, PID1, PIGV, PIK3AP1, PIM2, PLA2G7, PLAC8,
PLBD1, PLCB2, PLCG2, PLCH2, PLCL2, PLCXD1, PLEK, PLEKHB2, PLEKHG3, PPP1R10, PPP1R16B, PPP1R2, PREX1, PTGDS, PTGER2, PTGES3, PTMA, PTPN4, QTGAL, RAB21, RAB31, RAB32, RASGRP2, RCSD1, RGL1,
RGS2, RHOC, RHOU, RIPK2, RNF138, RNF144B, RNF166, RNU1-1, RNU1-28P, RNU1-3, RNVU1-18, RNVU1-7, RPL7, RXRA, S100A4, S100A8, S100A9, S1PR1, S1PR4, SAMD3, SASH1, SBDS, SBNO2, SCARB2, SERPINB2,
SESN1, SESTD1, SH3BP4, SIGLEC14, SIPA1L2, SIRPA, SLC15A3, SLC2A6, SLC43A2, SLC44A1, SLC9A9, SMAD7, SMCO4, SMIM14, SNHG17, SNORA12, SNORD13, SNORD33, SNORD3A, SNORD3C, SNORD3D, SOD2, SORT1, SPATA31H1, SPI1,
SPINK1, SPIRE1, SSBP3, STIM1, STMN3, STX8, SUSD3, SWAP70, SYK, SYTL1, SYTL3, TARP, TBXAS1, TCEA3, TENT5C, TGFBI, THBS1, TIMP2, TMEM156, TMEM158, TMEM204, TMEM273, TMEM51, TNFAIP3, TNFSF13B,
TNS3, TP53INP1, TPPP, TRA2A, TRANK1, TRAPPC6A, TRIM38, TSPAN33, TST, TUFT1, TYROBP, UCP1, VAMP2, VASH1, VCAN, VPS37B, VSIR, WWC1, XAF1, XYLT1, YPEL3, ZBTB20, ZBTB35, ZC2HC1A, ZFAND2A,
ZFHX3, ZMIZ1, ZNF91, ZRANB1

Gene set: Human CD4+Tlymphocytes 25 years vs 64 years GSE62374 aging:129
Study: GSE62374
